CPC016 SKB 24H-teniposide-10.0
Homo sapiens, Enrichr library LINCS L1000 Chem Pert

Set type: genes differentially expressed after treatment with a drug or compound
Resource: https://clue.io/

Up-regulated or higher (117):
- UBQLN2 (ubiquilin 2)
- AKR1B1 (aldo-keto reductase family 1 member B)
- DYNC1LI1 (dynein cytoplasmic 1 light intermediate chain 1)
- P4HTM (prolyl 4-hydroxylase, transmembrane)
- HSPH1 (heat shock protein family H (Hsp110) member 1)
- HLF (HLF transcription factor, PAR bZIP family member)
- PTPRJ (protein tyrosine phosphatase receptor type J)
- IGHM (immunoglobulin heavy constant mu)
- CD79B (CD79b molecule)
- CCDC181 (coiled-coil domain containing 181)
- ALDH3A2 (aldehyde dehydrogenase 3 family member A2)
- ATP2A3 (ATPase sarcoplasmic/endoplasmic reticulum Ca2+ transporting 3)
- RRAGA (Ras related GTP binding A)
- CNOT4 (CCR4-NOT transcription complex subunit 4)
- TAF1A (TATA-box binding protein associated factor, RNA polymerase I subunit A)
- GNL3L (G protein nucleolar 3 like)
- CDK4 (cyclin dependent kinase 4)
- GABRB3 (gamma-aminobutyric acid type A receptor subunit beta3)
- EVI5 (ecotropic viral integration site 5)
- H2AC11 (H2A clustered histone 11)
- ABCA5 (ATP binding cassette subfamily A member 5)
- EMX2 (empty spiracles homeobox 2)
- STXBP1 (syntaxin binding protein 1)
- GYPA (glycophorin A (MNS blood group))
- CELSR3 (cadherin EGF LAG seven-pass G-type receptor 3)
- CEMP1 (cementum protein 1)
- PKP3 (plakophilin 3)
- EOLA2 (endothelium and lymphocyte associated ASCH domain 2)
- NR5A1 (nuclear receptor subfamily 5 group A member 1)
- CCNF (cyclin F)
- NR5A2 (nuclear receptor subfamily 5 group A member 2)
- ART3 (ADP-ribosyltransferase 3 (inactive))
- TGFBR2 (transforming growth factor beta receptor 2)
- CREBL2 (cAMP responsive element binding protein like 2)
- FRMPD1 (FERM and PDZ domain containing 1)
- APOBEC3A (apolipoprotein B mRNA editing enzyme catalytic subunit 3A)
- CFH (complement factor H)
- BBIP1 (BBSome interacting protein 1)
- LIG3 (DNA ligase 3)
- DIPK2B (divergent protein kinase domain 2B)
- RPP38 (ribonuclease P/MRP subunit p38)
- GUCY1B1 (guanylate cyclase 1 soluble subunit beta 1)
- HUS1 (HUS1 checkpoint clamp component)
- ATF4 (activating transcription factor 4)
- CBX3 (chromobox 3)
- ARL4A (ARF like GTPase 4A)
- ENC1 (ectodermal-neural cortex 1)
- CCHCR1 (coiled-coil alpha-helical rod protein 1)
- AOX1 (aldehyde oxidase 1)
- FBXO24 (F-box protein 24)
- CD84 (CD84 molecule)
- CHMP6 (charged multivesicular body protein 6)
- IQGAP1 (IQ motif containing GTPase activating protein 1)
- CEP83 (centrosomal protein 83)
- C6orf62 (chromosome 6 open reading frame 62)
- AP1M2 (adaptor related protein complex 1 subunit mu 2)
- NUBP2 (NUBP iron-sulfur cluster assembly factor 2, cytosolic)
- PGRMC1 (progesterone receptor membrane component 1)
- ATP2B2 (ATPase plasma membrane Ca2+ transporting 2)
- GUF1 (GTP binding elongation factor GUF1)
- SLC25A46 (solute carrier family 25 member 46)
- DGCR6L (DiGeorge syndrome critical region gene 6 like)
- HS2ST1 (heparan sulfate 2-O-sulfotransferase 1)
- BCL7A (BAF chromatin remodeling complex subunit BCL7A)
- GNA15 (G protein subunit alpha 15)
- DLEC1 (DLEC1 cilia and flagella associated protein)
- DAP (death associated protein)
- GOLGA2 (golgin A2)
- ELK4 (ETS transcription factor ELK4)
- DDIT4 (DNA damage inducible transcript 4)
- AKR1C1 (aldo-keto reductase family 1 member C1)
- GAPDH (glyceraldehyde-3-phosphate dehydrogenase)
- MELK (maternal embryonic leucine zipper kinase)
- IGKC (immunoglobulin kappa constant)
- ASB4 (ankyrin repeat and SOCS box containing 4)
- CCDC177 (coiled-coil domain containing 177)
- ITCH (itchy E3 ubiquitin protein ligase)
- CDC14B (cell division cycle 14B)
- IFNA10 (interferon alpha 10)
- FAM163A (family with sequence similarity 163 member A)
- TMEM97 (transmembrane protein 97)
- AHCYL2 (adenosylhomocysteinase like 2)
- ARPC2 (actin related protein 2/3 complex subunit 2)
- SH3BP5 (SH3 domain binding protein 5)
- TM4SF1 (transmembrane 4 L six family member 1)
- APBB2 (amyloid beta precursor protein binding family B member 2)
- MPC2 (mitochondrial pyruvate carrier 2)
- ABCA6 (ATP binding cassette subfamily A member 6)
- PNP (purine nucleoside phosphorylase)
- GZMH (granzyme H)
- DAG1 (dystroglycan 1)
- CA14 (carbonic anhydrase 14)
- NR1H2 (nuclear receptor subfamily 1 group H member 2)
- ATXN1 (ataxin 1)
- ADAMTS8 (ADAM metallopeptidase with thrombospondin type 1 motif 8)
- HLA-DRA (major histocompatibility complex, class II, DR alpha)
- ENPP1 (ectonucleotide pyrophosphatase/phosphodiesterase 1)
- TMEM230 (transmembrane protein 230)
- NUFIP1 (nuclear FMR1 interacting protein 1)
- ELAVL2 (ELAV like RNA binding protein 2)
- AAGAB (alpha and gamma adaptin binding protein)
- HTR3A (5-hydroxytryptamine receptor 3A)
- HUNK (hormonally up-regulated Neu-associated kinase)
- GALK1 (galactokinase 1)
- GUCY1B2 (guanylate cyclase 1 soluble subunit beta 2 (pseudogene))
- APOE (apolipoprotein E)
- TATDN2 (TatD DNase domain containing 2)
- DDB2 (damage specific DNA binding protein 2)
- LGR5 (leucine rich repeat containing G protein-coupled receptor 5)
- HLTF (helicase like transcription factor)
- DPM2 (dolichyl-phosphate mannosyltransferase subunit 2, regulatory)
- AKT3 (AKT serine/threonine kinase 3)
- PCK2 (phosphoenolpyruvate carboxykinase 2, mitochondrial)
- UBE2C (ubiquitin conjugating enzyme E2 C)
- ARHGAP28 (Rho GTPase activating protein 28)
- ADCYAP1 (adenylate cyclase activating polypeptide 1)
- ADA (adenosine deaminase)

Down-regulated or lower (131):
- SNCA (synuclein alpha)
- EFCAB11 (EF-hand calcium binding domain 11)
- CAP1 (cyclase associated actin cytoskeleton regulatory protein 1)
- ARMC9 (armadillo repeat containing 9)
- HOXA2 (homeobox A2)
- GFPT1 (glutamine--fructose-6-phosphate transaminase 1)
- RNMT (RNA guanine-7 methyltransferase)
- ZSCAN2 (zinc finger and SCAN domain containing 2)
- CSGALNACT2 (chondroitin sulfate N-acetylgalactosaminyltransferase 2)
- ARHGAP22 (Rho GTPase activating protein 22)
- KIF5C (kinesin family member 5C)
- LINC00115 (long independently transcribed non-coding RNA 115)
- ADO (2-aminoethanethiol dioxygenase)
- MFNG (MFNG O-fucosylpeptide 3-beta-N-acetylglucosaminyltransferase)
- HNF4A (hepatocyte nuclear factor 4 alpha)
- HMOX2 (heme oxygenase 2)
- LILRB2 (leukocyte immunoglobulin like receptor B2)
- CACNB1 (calcium voltage-gated channel auxiliary subunit beta 1)
- IER3IP1 (immediate early response 3 interacting protein 1)
- TESK1 (testis associated actin remodelling kinase 1)
- ACO2 (aconitase 2)
- ISG20 (interferon stimulated exonuclease gene 20)
- PPARG (peroxisome proliferator activated receptor gamma)
- HEY1 (hes related family bHLH transcription factor with YRPW motif 1)
- PANK4 (pantothenate kinase 4 (inactive))
- KDM6A (lysine demethylase 6A)
- EIF3I (eukaryotic translation initiation factor 3 subunit I)
- NUDT7 (nudix hydrolase 7)
- COIL (coilin)
- HHEX (hematopoietically expressed homeobox)
- EIF1AX (eukaryotic translation initiation factor 1A X-linked)
- BCL3 (BCL3 transcription coactivator)
- H2AZ2 (H2A.Z variant histone 2)
- CYTH1 (cytohesin 1)
- ATP6V0A1 (ATPase H+ transporting V0 subunit a1)
- CAND2 (cullin associated and neddylation dissociated 2 (putative))
- PTBP2 (polypyrimidine tract binding protein 2)
- MUC1 (mucin 1, cell surface associated)
- ILK (integrin linked kinase)
- CAPRIN1 (cell cycle associated protein 1)
- TCF3 (transcription factor 3)
- ATG4A (autophagy related 4A cysteine peptidase)
- CAPNS1 (calpain small subunit 1)
- CHERP (calcium homeostasis endoplasmic reticulum protein)
- SLC27A3 (solute carrier family 27 member 3)
- LCOR (ligand dependent nuclear receptor corepressor)
- IL17RB (interleukin 17 receptor B)
- STX1A (syntaxin 1A)
- ANKRD12 (ankyrin repeat domain 12)
- ASB8 (ankyrin repeat and SOCS box containing 8)
- KIR2DL2 (killer cell immunoglobulin like receptor, two Ig domains and long cytoplasmic tail 2)
- ADD3 (adducin 3)
- ZWILCH (zwilch kinetochore protein)
- HBB (hemoglobin subunit beta)
- HAX1 (HCLS1 associated protein X-1)
- C1RL (complement C1r subcomponent like)
- ABCD3 (ATP binding cassette subfamily D member 3)
- DUT (deoxyuridine triphosphatase)
- BCLAF1 (BCL2 associated transcription factor 1)
- SORBS3 (sorbin and SH3 domain containing 3)
- CACNG5 (calcium voltage-gated channel auxiliary subunit gamma 5)
- PTGER3 (prostaglandin E receptor 3)
- HAUS7 (HAUS augmin like complex subunit 7)
- C2CD2L (C2CD2 like)
- IGFALS (insulin like growth factor binding protein acid labile subunit)
- GLP2R (glucagon like peptide 2 receptor)
- RELB (RELB proto-oncogene, NF-kB subunit)
- COMT (catechol-O-methyltransferase)
- GBE1 (1,4-alpha-glucan branching enzyme 1)
- CDC45 (cell division cycle 45)
- IQGAP1 (IQ motif containing GTPase activating protein 1)
- NOAZFP (nucleolar atypical zinc finger)
- ASPH (aspartate beta-hydroxylase)
- PLK1 (polo like kinase 1)
- ERLIN1 (ER lipid raft associated 1)
- NPHS1 (NPHS1 adhesion molecule, nephrin)
- FBXO9 (F-box protein 9)
- EPAS1 (endothelial PAS domain protein 1)
- COPZ1 (coat protein complex I subunit zeta 1)
- HMGCS1 (3-hydroxy-3-methylglutaryl-CoA synthase 1)
- LSM12 (LSM12 homolog)
- DECR2 (2,4-dienoyl-CoA reductase 2)
- SMYD3 (SET and MYND domain containing 3)
- NPHS2 (NPHS2 stomatin family member, podocin)
- GDPD5 (glycerophosphodiester phosphodiesterase domain containing 5)
- TSEN2 (tRNA splicing endonuclease subunit 2)
- TMEM258 (transmembrane protein 258)
- HNRNPF (heterogeneous nuclear ribonucleoprotein F)
- EGFR (epidermal growth factor receptor)
- NRXN2 (neurexin 2)
- PMVK (phosphomevalonate kinase)
- RAB5A (RAB5A, member RAS oncogene family)
- PPP2R5D (protein phosphatase 2 regulatory subunit B'delta)
- GRN (granulin precursor)
- AGO1 (argonaute RISC component 1)
- MAPKBP1 (mitogen-activated protein kinase binding protein 1)
- CD81 (CD81 molecule)
- MAP1LC3C (microtubule associated protein 1 light chain 3 gamma)
- IKBKB (inhibitor of nuclear factor kappa B kinase subunit beta)
- CUEDC1 (CUE domain containing 1)
- CASP1 (caspase 1)
- ECPAS (Ecm29 proteasome adaptor and scaffold)
- IKBKE (inhibitor of nuclear factor kappa B kinase subunit epsilon)
- HSPB1 (heat shock protein family B (small) member 1)
- FRMPD4 (FERM and PDZ domain containing 4)
- NUP62 (nucleoporin 62)
- CNOT4 (CCR4-NOT transcription complex subunit 4)
- CDHR1 (cadherin related family member 1)
- ADH5 (alcohol dehydrogenase 5 (class III), chi polypeptide)
- ALCAM (activated leukocyte cell adhesion molecule)
- BHLHE40 (basic helix-loop-helix family member e40)
- ZSCAN18 (zinc finger and SCAN domain containing 18)
- APEH (acylaminoacyl-peptide hydrolase)
- MVB12B (multivesicular body subunit 12B)
- CLN3 (CLN3 lysosomal/endosomal transmembrane protein, battenin)
- PRR16 (proline rich 16)
- CHRNG (cholinergic receptor nicotinic gamma subunit)
- PPP4C (protein phosphatase 4 catalytic subunit)
- PTPRF (protein tyrosine phosphatase receptor type F)
- EP300 (EP300 lysine acetyltransferase)
- AIMP2 (aminoacyl tRNA synthetase complex interacting multifunctional protein 2)
- ADAM17 (ADAM metallopeptidase domain 17)
- METRN (meteorin, glial cell differentiation regulator)
- ATG3 (autophagy related 3)
- APRT (adenine phosphoribosyltransferase)
- CCL8 (C-C motif chemokine ligand 8)
- AKR1A1 (aldo-keto reductase family 1 member A1)
- RAP2A (RAP2A, member of RAS oncogene family)
- NCKAP1 (NCK associated protein 1)
- CLOCK (clock circadian regulator)
- MAP9 (microtubule associated protein 9)
